# CPC017 ASC 24H-luzindole-10.0

Organism: Homo sapiens
Source: Enrichr library LINCS L1000 Chem Pert
Set type: genes differentially expressed after treatment with a drug or compound
Resource: https://clue.io/

Up-regulated or higher (52):
CALCRL, RASL10A, GATA2, ASMTL, IL16, BAIAP2, GPATCH8, APEH, ASPN, ZNF821, MSX1, DTNA, TBC1D1, ITGA8, PPP1R14B, KLF9, MLN, WASF3, DPF2, CXCR4, AEBP1, LOC339290, WNT7A, KAZN, AQP1,
MYO1F, ATP11B, CDC16, PTMA, NR4A2, ACD, ASB4, TFAP2A, APMAP, TCEAL4, REEP5, LDLRAP1, CTNNAL1, LDB3, TCF20, HLA-DRA, PRPF18, GABRR2, KCNK7, CLEC16A, TBXA2R, SOX11, WSB2, HAVCR1, CHIC2,
FBXO9, MVB12B

Down-regulated or lower (41):
BRCA2, CIB2, CHRNA3, CD53, BOP1, SPAG4, CASP2, CDH2, ACOX1, ASGR2, BCAT2, WDR26, CELSR3, CPNE6, PDE4DIP, DOK4, CDC5L, CHD3, APOD, CLN3, B4GALT7, NTRK2, ALDH6A1, BUB1, RAB27A,
ASH1L, ST3GAL5, TIMELESS, CD7, C2orf72, AGAP2, SUV39H1, HLA-DQB1, GYPA, BLVRA, AKR1C1, CASKIN2, APOC4, DDX31, ALDOB, GGA2
